Organism: Homo sapiens
Source: Enrichr library Proteomics Drug Atlas 2023
Set type: proteins whose abundance changes after treatment with a compound
Resource: https://www.nature.com/articles/s41587-022-01539-0

Up-regulated or higher (144):
- AADAT (aminoadipate aminotransferase)
- ABHD2 (abhydrolase domain containing 2, acylglycerol lipase)
- ABLIM3 (actin binding LIM protein family member 3)
- ADCY9 (adenylate cyclase 9)
- AHNAK2 (AHNAK nucleoprotein 2)
- AKR1C2 (aldo-keto reductase family 1 member C2)
- ALDH3B1 (aldehyde dehydrogenase 3 family member B1)
- AMOTL1 (angiomotin like 1)
- ANKLE1 (ankyrin repeat and LEM domain containing 1)
- ANKS6 (ankyrin repeat and sterile alpha motif domain containing 6)
- AREL1 (apoptosis resistant E3 ubiquitin protein ligase 1)
- ARHGDIB (Rho GDP dissociation inhibitor beta)
- ATP6V1F (ATPase H+ transporting V1 subunit F)
- ATXN1L (ataxin 1 like)
- AZGP1 (alpha-2-glycoprotein 1, zinc-binding)
- BAHD1 (bromo adjacent homology domain containing 1)
- BAIAP3 (BAI1 associated protein 3)
- BBS7 (Bardet-Biedl syndrome 7)
- BDNF (brain derived neurotrophic factor)
- BLZF1 (basic leucine zipper nuclear factor 1)
- CACYBP (calcyclin binding protein)
- CENPP (centromere protein P)
- CEP290 (centrosomal protein 290)
- COA5 (cytochrome c oxidase assembly factor 5)
- CPN1 (carboxypeptidase N subunit 1)
- CYP24A1 (cytochrome P450 family 24 subfamily A member 1)
- DCPH1 (damage control phosphatase 1)
- DEPTOR (DEP domain containing MTOR interacting protein)
- DMAC2L (distal membrane arm assembly component 2 like)
- DMWD (DM1 locus, WD repeat containing)
- ELK1 (ETS transcription factor ELK1)
- EPOP (elongin BC and polycomb repressive complex 2 associated protein)
- ERG28 (ergosterol biosynthesis 28 homolog)
- F2R (coagulation factor II thrombin receptor)
- FBXL8 (F-box and leucine rich repeat protein 8)
- FBXO44 (F-box protein 44)
- FBXW4 (F-box and WD repeat domain containing 4)
- FMNL1 (formin like 1)
- FOXO1 (forkhead box O1)
- GALNT4 (polypeptide N-acetylgalactosaminyltransferase 4)
- GEMIN7 (gem nuclear organelle associated protein 7)
- GPR108 (G protein-coupled receptor 108)
- GREB1 (growth regulating estrogen receptor binding 1)
- H1-3 (H1.3 linker histone, cluster member)
- HMGN1 (high mobility group nucleosome binding domain 1)
- HNRNPC (heterogeneous nuclear ribonucleoprotein C)
- ICA1L (islet cell autoantigen 1 like)
- IDUA (alpha-L-iduronidase)
- IER2 (immediate early response 2)
- IQCE (IQ motif containing E)
- JARID2 (jumonji and AT-rich interaction domain containing 2)
- JPT1 (Jupiter microtubule associated homolog 1)
- KIAA1586 (KIAA1586)
- KLHDC10 (kelch domain containing 10)
- KMT2B (lysine methyltransferase 2B)
- KMT2C (lysine methyltransferase 2C)
- KMT5C (lysine methyltransferase 5C)
- LAMA3 (laminin subunit alpha 3)
- LDHD (lactate dehydrogenase D)
- LRP4 (LDL receptor related protein 4)
- LRP5 (LDL receptor related protein 5)
- MAGEB1 (MAGE family member B1)
- MAP3K5 (mitogen-activated protein kinase kinase kinase 5)
- MAPK7 (mitogen-activated protein kinase 7)
- MAPKAPK5 (MAPK activated protein kinase 5)
- MDK (midkine)
- MED16 (mediator complex subunit 16)
- MEGF8 (multiple EGF like domains 8)
- METRN (meteorin, glial cell differentiation regulator)
- MIS12 (MIS12 kinetochore complex component)
- MTFR2 (mitochondrial fission regulator 2)
- MYO15B (myosin XVB)
- MYO9A (myosin IXA)
- NAP1L1 (nucleosome assembly protein 1 like 1)
- NEK2 (NIMA related kinase 2)
- NF1 (neurofibromin 1)
- NHP2 (NHP2 ribonucleoprotein)
- NR1D2 (nuclear receptor subfamily 1 group D member 2)
- NR3C1 (nuclear receptor subfamily 3 group C member 1)
- NRBP2 (nuclear receptor binding protein 2)
- NUB1 (negative regulator of ubiquitin like proteins 1)
- NUDT14 (nudix hydrolase 14)
- ODC1 (ornithine decarboxylase 1)
- PDCD4 (programmed cell death 4)
- PDE7A (phosphodiesterase 7A)
- PIGK (phosphatidylinositol glycan anchor biosynthesis class K)
- PIP (prolactin induced protein)
- PIP4K2A (phosphatidylinositol-5-phosphate 4-kinase type 2 alpha)
- PLCB4 (phospholipase C beta 4)
- PLEKHG4 (pleckstrin homology and RhoGEF domain containing G4)
- PLIN2 (perilipin 2)
- PRR3 (proline rich 3)
- RAB27A (RAB27A, member RAS oncogene family)
- RABAC1 (Rab acceptor 1)
- RAP1B (RAP1B, member of RAS oncogene family)
- RGPD2 (RANBP2 like and GRIP domain containing 2)
- RNF2 (ring finger protein 2)
- RPL15 (ribosomal protein L15)
- RPL26 (ribosomal protein L26)
- RPL31 (ribosomal protein L31)
- RREB1 (ras responsive element binding protein 1)
- SARDH (sarcosine dehydrogenase)
- SCAND1 (SCAN domain containing 1)
- SCG2 (secretogranin II)
- SCRIB (scribble planar cell polarity protein)
- SEMA3B (semaphorin 3B)
- SEMA4G (semaphorin 4G)
- SLC16A6 (solute carrier family 16 member 6)
- SLC41A3 (solute carrier family 41 member 3)
- SLC43A3 (solute carrier family 43 member 3)
- SMO (smoothened, frizzled class receptor)
- SNX13 (sorting nexin 13)
- SNX24 (sorting nexin 24)
- SNX25 (sorting nexin 25)
- SPCS1 (signal peptidase complex subunit 1)
- SPIN2B (spindlin family member 2B)
- SPTBN4 (spectrin beta, non-erythrocytic 4)
- SSR3 (signal sequence receptor subunit 3)
- SYN1 (synapsin I)
- SYTL2 (synaptotagmin like 2)
- TBX3 (T-box transcription factor 3)
- TCEA2 (transcription elongation factor A2)
- TET3 (tet methylcytosine dioxygenase 3)
- TFAP2A (transcription factor AP-2 alpha)
- TFPI (tissue factor pathway inhibitor)
- TIGD5 (tigger transposable element derived 5)
- TMC4 (transmembrane channel like 4)
- TMEM97 (transmembrane protein 97)
- TMEM98 (transmembrane protein 98)
- TPST1 (tyrosylprotein sulfotransferase 1)
- TREX1 (three prime repair exonuclease 1)
- TSPAN31 (tetraspanin 31)
- UCK1 (uridine-cytidine kinase 1)
- USP48 (ubiquitin specific peptidase 48)
- VWA5A (von Willebrand factor A domain containing 5A)
- WWOX (WW domain containing oxidoreductase)
- YEATS4 (YEATS domain containing 4)
- ZBTB49 (zinc finger and BTB domain containing 49)
- ZCCHC9 (zinc finger CCHC-type containing 9)
- ZFAT (zinc finger and AT-hook domain containing)
- ZFP30 (ZFP30 zinc finger protein)
- ZNF3 (zinc finger protein 3)
- ZNF624 (zinc finger protein 624)
- ZNF675 (zinc finger protein 675)

Down-regulated or lower (143):
ABCA12, ABHD17B, ACTBL2, ADGRF1, AEN, AGPAT4, AMN1, APOO, ARHGEF3, ARSB, ATP6V0C, BBS1, BCL9, BMP4, BNIP2, CALM2, CALU, CCDC14, CCNQ, CD58, CENPU, CEP63, CFAP36, CHCHD4, CHN1,
CLIC4, CNPY2, COQ3, CROCC2, DES, DLG1, DOCK4, DUSP7, DUT, EEF1A1, EEF1B2, EIF1AD, EMC10, F3, FAM20B, FBLIM1, FEM1C, FKBP14, FKRP, FNIP1, FSTL3, FUBP1, GABPB1, GLS, GSTT2,
HERC6, HKDC1, HMGCS1, HPCAL1, HSPA8, HSPG2, IQCJ-SCHIP1, IRAK4, IRF5, JAK3, JDP2, KCTD5, KIF1B, KLHL23, KLK6, KRAS, LACC1, LAMA1, LAMTOR3, LIN7C, LYSMD1, MAP2K5, MPND, MTUS2, MTX2,
NAT9, NAV2, NAV3, NEK3, NES, NFKBIB, NIP7, NMU, NOLC1, NPHP1, NXT1, OBSL1, OSTF1, OTC, PARD6B, PHLDB3, PLA2G12A, PLEKHA8, PNP, POFUT3, PPP1R2, PPP1R2B, PRR36, PTPRD, PTTG1IP,
PXN, RAB24, RAB5IF, RAD23A, REV3L, RGL3, RHOBTB3, RNPS1, RXRA, SAMD4A, SAP30, SAXO6, SCD, SELENOK, SERPINE1, SKA3, SLC1A3, SLC1A4, SLC38A1, SLC38A2, SLC61A1, SLC6A9, SON, SPOPL, STARD3NL,
STARD4, SUPT7L, SYAP1, SYK, SYTL3, TANK, TAPBP, THAP11, TIPIN, TM2D3, TMEM106C, TMEM231, TNFRSF10B, TPCN1, TRIM23, TTLL5, USF1, VASN

Set: KM03430
